Perturbed factor: SMARCC1 (DataSet_03_236)
Organism: Homo sapiens
Source: KnockTF
Method: differential expression after knockdown or knockout of a transcription factor or cofactor; direction is not given

Most changed genes, in the source's order (500):
AKAP12, ACTG2, SMARCC1, DNASE1L3, FGL2, TRO, SAG, NCKAP1L, CFHR4, NMI, IGFBP3, OPRK1, SYT1, APOBEC3B, NDRG1, GLIPR1, CSN3, ATP1B1, RALB, LMO2, MUC20, NAIP, SI, SLCO1B3, PAQR5,
FABP2, MSMO1, ALCAM, CCNA2, CYP3A7, GZMA, CYP3A4, KIF20A, DTL, CYP27B1, ABR, TCF7, CBX1, CDC6, CDC25C, ADD3, PLPP1, CDK6, PIK3R1, ARHGAP11A, COLEC12, GHR, IGF1, CENPE, SLC12A1,
MMD, TNFAIP3, RELN, BTG3, ERO1A, JADE2, BCHE, MYCN, SLC22A1, SMAD7, SIX1, MERTK, INHBB, CYP11A1, NCOA7, BRCA1, PIK3CB, ADAMTS1, CDC25B, AFF1, ID1, PIK3CG, MAF, STK17B, ENPP5,
FHL2, PPIB, PRKCA, SERPIND1, PHLDA2, PGM3, HIP1, TRPC1, RND3, IL6, VEGFB, DUSP4, INPP5D, MMP13, GLI3, MID1, FMO5, PEG3, FOS, LOXL2, LIG1, AZGP1, SQLE, ACP3, PPM1K,
CCL5, CYP19A1, PDE4A, MAK, TARBP1, GSTT2, ADCYAP1, PHLDB2, TRPV6, ACTN2, KRT6C, MYOZ1, EXO1, SQSTM1, ODC1, ELF3, CXCL8, TRPV5, PLA2G4A, PAK1IP1, QSOX1, TIA1, TMEM39A, KAT2B, CITED2,
ATP2A1, MATN2, OSR2, CFTR, SLC22A3, MYLK, MX2, COL5A2, HSD3B2, PAM, KCNAB1, ATF3, KDM5D, IFNA21, COL16A1, GSTM3, CTSB, HLTF, ANXA2, IDI1, CLK1, HSD17B6, EMP2, EPHA3, CD302,
WDR77, PRIM1, FABP3, ATAD2, ALDH1A3, ZMIZ1, NCOA2, NPPC, KLF4, HIBADH, KAT7, PAQR9, HES6, HSPA2, CDKL5, ENO2, DSC2, HSD17B4, AFF3, RHOU, HEY1, SMAD6, PLCB4, HSD3B1, GCA,
TXNIP, LAMC1, ARHGEF12, PMS1, CPS1, GALNT3, EPS8, NKX3-1, DPP6, NCOA4, ARPC1B, CDR1, ANTXR1, SSBP2, ACHE, CEACAM5, SREBF2, TRIM45, STS, SLC16A6, TACR3, APP, ACO1, CCND1, IMPA1,
CYP24A1, AGL, MAGEA11, ME2, PDIA5, GSR, NR2C1, RNASEL, FLNA, TRIM36, RHOH, P4HA1, CALCRL, VAV3, H3C10, ARCN1, RAB27A, PGM2, AKAP13, CCNG1, PEA15, ST3GAL1, IGF2, DDB2, COMMD1,
RAP1B, ATP2B1, C1orf21, FAS, PRR15L, ITGAV, PPARGC1A, CENPQ, NAT1, MAPT, EAF2, TAGLN, DDO, RPL13A, RHOB, HIVEP3, CEBPD, IDH1, AGR2, SCN1B, RAB6A, WWP1, XPA, ACAT2, WDHD1,
COL13A1, KRT8, SFRP1, DYNLT3, DLX1, ICAM3, RNF182, WWTR1, TGIF1, INPP5A, CYP17A1, OGT, B2M, ZNF177, CLCN3, NFKBIA, EGR3, THOC1, GEM, GAPDH, RCAN1, ATF6, PCSK6, HEY2, LSS,
TMED2, RASA1, FMOD, CA12, SUSD6, ZNF267, ABCG1, CXADR, LOX, NSF, PCDH1, DHRS2, SPP1, SERPINB5, CCNG2, TNFAIP8, UBA3, EDA, CALD1, GTF2I, TEAD4, NAE1, TRPM8, RNASE4, PAWR,
PTPN21, RB1, MRPS27, GOLPH3, HERC1, RLN2, SDK1, PSMC3IP, UBE2E2, WASF3, CHAF1B, GAS2L1, SIRT1, ATP1A1, RBM6, CTNNB1, DDR1, CBX3, STXBP1, STAM, FUCA1, HMGCR, GLUD1, CYP51A1, HNRNPA1,
FN1, STAR, TRIM68, GNB4, HSD17B3, SNRK, TFRC, DSCC1, FKBP5, CLGN, HADHB, CREB3, CTNND1, ABCC1, PATZ1, PTCH1, STAT3, PTPRR, ERBB2, HOXC9, SFPQ, ABCA5, LRRN1, COPS2, PHYH,
SLC38A2, HSD17B2, ACAD8, GRB14, CTDSP2, DYNLT1, PGF, HSD17B1, ACKR3, NONO, JUP, NEFL, MYC, AKR1C4, APOD, GOLIM4, GTF2E1, AP1B1, FBXO38, ITGB5, ARID1A, H2AZ1, VCL, HOXC13, PBX2,
RANBP9, SELENBP1, MEST, SMPD1, ATP7A, ALDH4A1, EFNB1, CROT, MXD1, CIRBP, FYRD1, ACADM, EPHB4, ATP2B4, F2RL1, ENPP1, SERP1, COL7A1, CAPRIN1, LATS2, ARRB2, MT1B, KCNJ2, GET1, GCLM,
CLU, ACADSB, PNRC1, POMC, GCG, OCLN, EXT1, PSMC3, PTK2, TOB2, CACNB3, PGK1, THBS1, CREB3L2, CLK2, IL11, LRBA, ACTR3, NUDT5, GDI2, TRAM2, DECR1, PSMD14, KDM5B, ATF4,
ID2, HSPD1, TFPI, TFF2, TAF1, KLF10, TAF9, ITK, TCEA1, PRDX3, NET1, ST6GALNAC1, ARL1, DDC, NCOA3, GGCX, CAPZA2, RCHY1, KRT18, TSC1, GLRX2, BARD1, SHBG, GLRX, MLF1,
MGMT, ADARB1, CD69, KDELR2, SMARCD1, PAQR6, HES1, EEF1E1, ADAM9, VPS41, RRP7A, SPATC1L, ERCC1, PACSIN2, ARID5A, SAA4, TRIM24, CDK8, SVIL, CRIP1, DLG4, LMAN1, TWIST1, NELFCD, PRKDC,
CRYZ, MAN2B1, NFKB1, HCCS, SS18, PPIC, NFIA, RBAK, ARF4, TBP, ALAS1, MLLT3, HTATIP2, ERI2, FEZ2, MPRIP, BPTF, SYNJ1, TARP, GATA2, SNX1, MAZ, IGFBP6, MME, ABI2
